Organism: Homo sapiens
Source: Enrichr library LINCS L1000 Chem Pert
Set type: genes differentially expressed after treatment with a drug or compound
Resource: https://clue.io/

Up-regulated or higher (81):
- ABI2 (abl interactor 2)
- ACO2 (aconitase 2)
- ACSL5 (acyl-CoA synthetase long chain family member 5)
- ADGRB3 (adhesion G protein-coupled receptor B3)
- AKAP13 (A-kinase anchoring protein 13)
- AKT1 (AKT serine/threonine kinase 1)
- ALDH6A1 (aldehyde dehydrogenase 6 family member A1)
- ALDOB (aldolase, fructose-bisphosphate B)
- ALG8 (ALG8 alpha-1,3-glucosyltransferase)
- AMT (aminomethyltransferase)
- AMZ2 (archaelysin family metallopeptidase 2)
- ANKRD12 (ankyrin repeat domain 12)
- ARRB2 (arrestin beta 2)
- ATAD2 (ATPase family AAA domain containing 2)
- ATP2A2 (ATPase sarcoplasmic/endoplasmic reticulum Ca2+ transporting 2)
- ATP9A (ATPase phospholipid transporting 9A)
- AZI2 (5-azacytidine induced 2)
- B3GALT1 (beta-1,3-galactosyltransferase 1)
- BLCAP (BLCAP apoptosis inducing factor)
- BNC2 (basonuclin zinc finger protein 2)
- CA14 (carbonic anhydrase 14)
- CACNA1D (calcium voltage-gated channel subunit alpha1 D)
- CANT1 (calcium activated nucleotidase 1)
- CASKIN2 (CASK interacting protein 2)
- CASP6 (caspase 6)
- CCDC25 (coiled-coil domain containing 25)
- CCL5 (C-C motif chemokine ligand 5)
- CD47 (CD47 molecule)
- CD81 (CD81 molecule)
- CD84 (CD84 molecule)
- CDC14B (cell division cycle 14B)
- CDH15 (cadherin 15)
- CDHR1 (cadherin related family member 1)
- CDKN2A (cyclin dependent kinase inhibitor 2A)
- CDKN2D (cyclin dependent kinase inhibitor 2D)
- CENPN (centromere protein N)
- CEP97 (centrosomal protein 97)
- CHD3 (chromodomain helicase DNA binding protein 3)
- CLASP2 (cytoplasmic linker associated protein 2)
- CLN3 (CLN3 lysosomal/endosomal transmembrane protein, battenin)
- COL2A1 (collagen type II alpha 1 chain)
- CRYZ (crystallin zeta)
- CSN3 (casein kappa)
- CT62 (cancer/testis associated 62)
- CXCR1 (C-X-C motif chemokine receptor 1)
- CYP3A43 (cytochrome P450 family 3 subfamily A member 43)
- DBP (D-box binding PAR bZIP transcription factor)
- DHRS2 (dehydrogenase/reductase 2)
- DNAH3 (dynein axonemal heavy chain 3)
- EHMT1 (euchromatic histone lysine methyltransferase 1)
- ELP4 (elongator acetyltransferase complex subunit 4)
- ENPP1 (ectonucleotide pyrophosphatase/phosphodiesterase 1)
- EP300 (EP300 lysine acetyltransferase)
- EPB41L2 (erythrocyte membrane protein band 4.1 like 2)
- ERG28 (ergosterol biosynthesis 28 homolog)
- ERGIC3 (ERGIC and golgi 3)
- ERLIN1 (ER lipid raft associated 1)
- FAM184A (family with sequence similarity 184 member A)
- FN1 (fibronectin 1)
- FRS2 (fibroblast growth factor receptor substrate 2)
- GPATCH8 (G-patch domain containing 8)
- KAZN (kazrin, periplakin interacting protein)
- LINC03124 (long independently transcribed non-coding RNA 3124)
- LYRM1 (LYR motif containing 1)
- MBNL2 (muscleblind like splicing regulator 2)
- MISP (mitotic spindle positioning)
- MPC2 (mitochondrial pyruvate carrier 2)
- NPRL3 (NPR3 like, GATOR1 complex subunit)
- PMM2 (phosphomannomutase 2)
- POLD4 (DNA polymerase delta 4, accessory subunit)
- PSMC6 (proteasome 26S subunit, ATPase 6)
- PTK2B (protein tyrosine kinase 2 beta)
- RETREG2 (reticulophagy regulator family member 2)
- SCP2 (sterol carrier protein 2)
- SLC25A46 (solute carrier family 25 member 46)
- SLC35F6 (solute carrier family 35 member F6)
- SOCS2 (suppressor of cytokine signaling 2)
- SOS2 (SOS Ras/Rho guanine nucleotide exchange factor 2)
- STK10 (serine/threonine kinase 10)
- SYNGR3 (synaptogyrin 3)
- TP53 (tumor protein p53)

Down-regulated or lower (64):
- PPP4C (protein phosphatase 4 catalytic subunit)
- EPAS1 (endothelial PAS domain protein 1)
- DTNA (dystrobrevin alpha)
- DCAF11 (DDB1 and CUL4 associated factor 11)
- EFCAB11 (EF-hand calcium binding domain 11)
- TM9SF2 (transmembrane 9 superfamily member 2)
- SEC22B (SEC22 homolog B, vesicle trafficking protein)
- GAPVD1 (GTPase activating protein and VPS9 domains 1)
- ARHGAP33 (Rho GTPase activating protein 33)
- NPHS1 (NPHS1 adhesion molecule, nephrin)
- SPTAN1 (spectrin alpha, non-erythrocytic 1)
- ACAA2 (acetyl-CoA acyltransferase 2)
- LGR4 (leucine rich repeat containing G protein-coupled receptor 4)
- ARHGAP35 (Rho GTPase activating protein 35)
- NRG1 (neuregulin 1)
- EIF1AX (eukaryotic translation initiation factor 1A X-linked)
- ZNF783 (zinc finger protein 783)
- LAPTM5 (lysosomal protein transmembrane 5)
- BCL6 (BCL6 transcription repressor)
- KDM4A (lysine demethylase 4A)
- IFNW1 (interferon omega 1)
- NPM1 (nucleophosmin 1)
- SIRT3 (sirtuin 3)
- TGFBR2 (transforming growth factor beta receptor 2)
- IL12A (interleukin 12A)
- KLK13 (kallikrein related peptidase 13)
- EN1 (engrailed homeobox 1)
- KRT16 (keratin 16)
- GIT2 (GIT ArfGAP 2)
- IMPDH1 (inosine monophosphate dehydrogenase 1)
- DTX2 (deltex E3 ubiquitin ligase 2)
- ING1 (inhibitor of growth family member 1)
- ITPR1 (inositol 1,4,5-trisphosphate receptor type 1)
- ATP5PO (ATP synthase peripheral stalk subunit OSCP)
- TEDC2 (tubulin epsilon and delta complex 2)
- IL27RA (interleukin 27 receptor subunit alpha)
- ENSA (endosulfine alpha)
- TCP10L3 (t-complex 10 like 3 (pseudogene))
- NRIP3 (nuclear receptor interacting protein 3)
- KCNA3 (potassium voltage-gated channel subfamily A member 3)
- PCBD1 (pterin-4 alpha-carbinolamine dehydratase 1)
- PRR16 (proline rich 16)
- HAVCR1 (hepatitis A virus cellular receptor 1)
- TAF6 (TATA-box binding protein associated factor 6)
- ZC3H7B (zinc finger CCCH-type containing 7B)
- ENPP1 (ectonucleotide pyrophosphatase/phosphodiesterase 1)
- EPS8L2 (EPS8 signaling adaptor L2)
- COPZ1 (coat protein complex I subunit zeta 1)
- GNPAT (glyceronephosphate O-acyltransferase)
- TEAD3 (TEA domain transcription factor 3)
- FRMPD4 (FERM and PDZ domain containing 4)
- PRKCI (protein kinase C iota)
- MAB21L1 (mab-21 like 1)
- TBX10 (T-box transcription factor 10)
- KCNF1 (potassium voltage-gated channel modifier subfamily F member 1)
- NPAS2 (neuronal PAS domain protein 2)
- GM2A (ganglioside GM2 activator)
- NRTN (neurturin)
- MYO10 (myosin X)
- CASP1 (caspase 1)
- L1TD1 (LINE1 type transposase domain containing 1)
- IGFALS (insulin like growth factor binding protein acid labile subunit)
- IFNA14 (interferon alpha 14)
- L1CAM (L1 cell adhesion molecule)

Set: CPC013 VCAP 24H-BRD-K06765193-10.0
